Gene set: CPC014 MCF7 24H-gr-237-10.0
Species: Homo sapiens
Database: Enrichr library LINCS L1000 Chem Pert
Set type: genes differentially expressed after treatment with a drug or compound
Resource: https://clue.io/

Up-regulated or higher (92):
ACTB ACTL7A ADD3 ADGRE5 ADH5 ALG8 ALMS1 APAF1 APMAP APOE ARID4B ASRGL1 ATN1 AURKA CDC14B CDKN2A CFAP68 CNOT6 COPS8 CRIPT DBP DSN1 DUSP22 DYNC1LI2 EAF2
EDA ESR1 EZH1 FERMT2 FRMPD1 FZR1 GAR1 GHR GMFB GNAT1 GOLGA2 GYS1 H2BC8 H3C3 HDGFL3 HLA-DRA HUNK HUS1 IDH3G IFNA14 IMPDH1 INTS9 ITGA4 ITGA7 ITGA8
ITPR1 KAT8 KHSRP KIF15 KRT31 LIMCH1 LMO4 LOC145678 MAP2K2 MEIS3P1 MT1G MTF2 MTMR7 NBR1 NCR3 NRG1 NRP1 OMG PCLAF PLPBP PPFIBP1 PPP2R5D PPP4C PRNP PROS1
PRPF18 PTK2B PWP1 RTN3 RUVBL1 TANC2 TBC1D1 TDRD3 TFEB TLCD3A TMEM230 ZKSCAN4 ZNF768 ZWILCH ZWINT ZXDB ZXDC

Down-regulated or lower (75):
AKR1C1, SEC22B, ACTG1, STAT5B, MAN2B1, BZW1, DAXX, RAB27A, POP4, DEGS1, ZSCAN12, HROB, APBB2, LRRC15, ESRRA, ADCY1, BBS4, FOLH1, DYRK1B, ARHGAP15, ATP6V1D, SACK1E, EIF4EBP1, FGF18, HLF,
C8orf44, CHRNA4, ARL15, CD86, FKBP4, BLCAP, ZNF93, DPT, DDX27, IGFBP3, CADM4, IPO13, TIMM17B, TFDP1, LAGE3, GPR88, GUCY1A2, HGFAC, ATP2B4, ADRB3, HOXA10, CEP135, ARL1, HLTF, OXCT1,
GMNN, HNRNPU, EED, GIP, RAC2, DUSP4, ANXA5, GNAS, KIFBP, DNAJC4, CNOT4, ZNF839, JMJD6, CDC123, MYL9, ALOX12, IL1B, DNAJC1, PLEKHJ1, AMH, CAPNS1, FDFT1, BAD, POLR1HASP, ABCF3
